# Biphasic Derivation Midbrain Dopamine GSE162883 2

Organism: Homo sapiens
Source: Enrichr library RNAseq Automatic GEO Signatures Human
Set type: genes differentially expressed between conditions of a GEO RNA-seq study

Up-regulated or higher (250):
AMOTL2, GLRB, RIPOR1, ZNF84, RGS2, NREP, FJX1, TMEM65, FOXP4, NKX6-1, SLIT1, TSC22D1, ZNF343, SIK1, FHOD3, COMMD3, RSPH1, BMP7, GREB1L, PKNOX2, LIM2, MEIS2, FREM1, FAM222A, TUBB2B,
STOML3, TUBB3, MAP1A, CBARP, BEND5, PLPP4, PCBP4, TTC28, KCNK10, CFAP65, PPP1R15A, FERD3L, SLC22A8, GLIS3, ADAMTS10, LGI1, DRC1, ARRDC4, VPS37B, P2RX6, YJU2B, VIM, BAHCC1, SPTBN2, ZNF25,
ABHD16A, TENM4, RAB36, RP9P, SEMA3C, PRR3, KLF11, DMPK, FHIP1B, PNPLA7, CUL9, TNRC18, MAGED2, TCF25, KLHL41, TRIM36, DUSP1, GPCPD1, DIRC3, PON2, FLRT3, SLC16A14, MTSS2, CD99L2, ABHD14A,
SLC43A2, ALG9, EFNB2, COXFA4L2, C19orf44, MST1, SLC16A9, DYNC2LI1, MBD1, MIDN, C6orf118, WASHC3, CPLX3, ACVR1B, RAI1, DRAXIN, TSC2, SDSL, TAGLN3, NR2F2, THBS3, ASXL1, JUN, CXCR4, CFAP221,
FAM231D, PDZRN3, TXNIP, RTN4RL1, ARHGEF17, NEBL, CD47, CIMAP1C, DNAI7, CSAD, OTX2, ODC1, TNFRSF19, DACH1, CLBA1, ZDHHC11B, CAMK2A, RFTN1, CUEDC1, CFAP53, FKBP9, ARMH1, CILP, MN1, NLRP1,
MLLT3, GRIA1, ZNF446, VWA3A, FOXD4L1, SMYD2, ZNF503, SMPD1, SYT4, FAM27E3, HMGCLL1, ANKFN1, ARL4C, TFF3, TRH, TRIM8, APBA2, ZNF709, AJM1, TSPAN7, PLD3, SORCS2, FOS, CTSB, GZF1,
TRIM62, RGS12, BMP5, HEY1, HSF2, GPHN, AC004951.5, CIRBP, FBRS, EPHB3, TRAF3, LHFPL6, EN1, TRO, WDR38, PIH1D2, PCDH19, DDC, RERE, WNT3, SERTM1, FOXA1, VWA5A, FOXA2, WLS,
TTC3, SYT17, VPS16, RGMB, PMS2P4, SPACA9, SIPA1L2, IDNK, DDAH2, HHAT, PCDHGC3, ZNF703, PLAGL1, SCD5, RGL1, ZBBX, DNAJC5, ZNF316, MAP6, NISCH, CHRD, IGFBP5, DPYSL4, SLC25A22, CFAP36,
ARRDC3, DMWD, HEMK1, MBNL2, RP11-168J18.6, PER2, AXDND1, GPSM1, ZNF706, PHC2, CBX4, NR4A3, IRX3, ANKRD6, SHH, GDI1, PROS1, ABCA4, TTC6, RHOB, ATOSB, GOLGA8A, DNAJB2, MOK, RNF150,
RAB11FIP3, IFRD1, AP000769.1, NXF1, SLC41A3, LMO1, PRDM4, SEZ6L, CFC1, CDH2, NBPF8, GREB1, NCALD, CCDC57, BBS5, RFX4, UCN, CBX8, TMEM88, TSNAXIP1, OSCP1, IZUMO4, MINDY4, SYTL3, TCTN1

Down-regulated or lower (250):
CRYGEP TPM4P1 PRDM14 DPP4 SLC15A3 CCDC69 C11orf86 FBP1 LINC02881 L1TD1 IFIH1 GAL TCL1B CNMD MEDAG OSCAR ALPG DTX3L KLK8 ESRP1 ITPR3 ANKRD18CP MFSD6L SYNE4 TPTEP1
HMX2 PMAIP1 PAQR5 KLK1 C1orf210 CLDN7 CBR3 SCGB3A2 ECEL1P2 C1orf116 RNF125 DOCK2 CDX4 UGT3A1 ENPP1 FLT1 TMBIM1 P2RY1 VAV1 HLA-DPB2 PLEKHG6 ACSM3 SACK1F MUC3A RUFY4
EMX1 RP11-640N20.9 MAGEA4 CDCP1 PARP9 USP44 SLC27A6 ADRA1D CRISPLD2 KCTD14 RP11-240B13.2 MOCOS IFI30 POU5F1 C5AR1 CARD11 NPR1 ELOVL7 CTD-2537I9.19 ZNF649 MMP25 ADAMTS8 LRRK1 STEAP3 RP11-277E18.2
RP5-1155K23.4 BICDL2 CRIPTO KDR NLRP7 TJP2 CRYBG1 RP11-640N20.6 C5orf46 ITPRIPL1 ECEL1P1 C13orf42 FOXD3 AC007326.1 ABHD12B RAB17 THEMIS2 RP11-486M3.3 NDUFAF7 SUSD3 GALNTL5 APOBEC3B GABRP BSPRY B3GNT7
MYOZ3 CLN8 ANOS1 ATXN3 PARP14 OVOL2 IL20RA S1PR5 NRK LRAT SLC38A4 TRBC2 APOBEC3D PLAAT5 RAB12 NTF4 PAH APELA PVALB IDO1 TMEM125 SLC44A3-AS1 RAB25 AC016577.1 AP1M2
TRIML2 HHLA1 KDF1 RAB19 EPHX3 IZUMO2 CLDN6 CAPN13 HPN LRRC2 CD9 C3 ZSCAN10 PF4 GXYLT1P3 LAD1 TNN SERPINB9 DPPA3 CD48 LCN10 GRB7 CHRNA9 ITLN2 KLKB1
SLC9C1 TAP1 KLK7 NANOGP2 TMEM64 GDF3 SNTG2 SPTSSB ARHGEF5 FAM220CP PRKCH ACOXL ADGRG5 LOXHD1 C16orf54 CHST4 MYO5B B3GALT5 C6orf132 CLC SLC30A3 RIPOR3 GLB1L3 CRIPTO3 SLC16A12
B3GNT3 MAT1A M1AP STEAP1B KLK5 GPR160 KIAA0040 ERBB3 RP11-284L19.1 OSMR SMPDL3B OR2A1 PIPOX GPR176 CPT1A BCL6B MARVELD3 TERF1 KCNS1 UNC93A DPEP3 APCDD1L ESRP2 CR2 CLDN10
PSMB8 SIT1 HTR7 TESMIN CTD-2311M21.2 OTOG SHISA3 RARRES2 GCNT2 CDH3 GRPR ARHGEF35 GUCY2C AC023908.1 LCK NANOG IFIT2 ADGRG2 NANOGP8 PLA2G2A C2orf78 MX1 ANO1 PRSS8 XG
EPHA1 TNFSF11 LAMC3 BEND4 CCL26 GFPT2 CUZD1 CD177 A2ML1 GUCY2EP UGP2 RP11-520B13.8 SLC43A1 PHETA2 LDHD RBM46 SIX6 CYB5A MCOLN2 ANXA3 RP11-526D8.7 GSTT2B RP11-392E22.3 NOS1 ZFP42

Study: GSE162883
